# CRCGN012_HEPG2_24H:B16

Organism: Homo sapiens
Source: Harmonizome dataset Carcinogenome Chemical Perturbation Carcinogenicity Signatures
Set type: small molecule perturbation
Association: gene-small molecule perturbation associations by differential expression of gene following small molecule perturbation
Measurement: gene expression by L1000 assay

4'-(chloroacetyl)acetanilide 5.03 um perturbation at 24 h in HEPG2 (Carcinogenome)

Increased expression (21):
TIAM1, RPL39L, CHN1, ABCC5, NOSIP, PPARG, IDE, HOXA10, PRR15L, PAF1, MICALL1, GPATCH8, TEX10, PRKCH, DIPK1A, ZNF589, RAB21, B3GNT2, SPRY1, MXRA5, HYOU1

Decreased expression (69):
DHRS7, SLC7A5, COG7, ADI1, CDC20, LDHD, ST6GALNAC2, GDF15, KDM3A, PSRC1, EGF, BUB1B, MAP4K4, PEG10, FN3K, GBX1, H4C7, DOK3, GTF2IRD2B, ADARB2, OR2F1, MVP, CFAP46, PLA2G15, CASP7,
TTLL1, FSCN2, BCL2L10, GRIK4, WASHC4, NLRP4, ZNRF2, FAM76A, SLC9A3, PCDHA10, VWA7, P2RX7, SNTG2, SLC4A3, PAX1, PIK3R2, PLEKHA8, KDM8, TBL1Y, ANKRD1, TRPV4, PHKG1, H3-4, ACAN, KCNH1,
KCNJ9, CCDC87, MYO1F, EXTL1, NXF3, MC1R, OR10H2, IL25, RNASE12, APBB1IP, MC3R, GRK1, ADRA1D, RAG2, LRTM1, EPHA5, ADM2, SCRT1, PAX3
